Set: Futibatinib_A-427
Species: Homo sapiens
Database: Harmonizome dataset Tahoe Therapeutics Tahoe 100M Perturbation Atlas
Description: Futibatinib perturbation in A-427 cell line (Tahoe Therapeutics)
Set type: drug perturbation
Association: gene-drug perturbation associations by differential expression of gene following drug perturbation
Measurement: gene expression by RNA-seq

Increased expression (100):
HSP90AA1, TMSB10, ANKRD12, PITPNC1, VIM, AREG, NHSL1, JMJD1C, SMC4, HMGA2, MYL12B, YBX3, MKI67, HSP90AB1, TPT1, IGF2BP3, NUCKS1, MACF1, RRM2, R3HDM2, CENPF, PTMS, AKAP12, YAP1, TAF15,
CUX1, TOP2A, TMEM41B, RPL36A, HSPB1, SRGAP1, TAS2R14, CBX3, KPNB1, DIP2B, EHBP1, KLF6, KIF18B, HERC4, VMP1, IGF2BP2, HSPD1, NAP1L1, AGAP1, H1-0, USP34, TRIO, WWOX, NCAPD2, ERC1,
LRRC23, PTMA, HNRNPU, NR2F1, RPL23, GCG, SPATS2, CRIM1, RPS8, EIF1, SLC38A1, TUBA1B, MAP1LC3B, ASPH, ASXL1, TPX2, PDS5A, ZNF638, GNAS, CCDC88A, TNRC18, RPS26, PMEPA1, RPL34, RASAL2,
TPM3, ASAP1, EIF4G3, DOCK3, RAD23A, HSPH1, NUFIP2, ARID1B, PRR11, HSPA9, TAF1, GNB1, RAB7A, ACBD6, PRKCE, ACTR2, BIRC6, TFCP2, HMGB1, CAMK1D, PHACTR4, HDGF, FGFR1, CSNK1A1, FUS

Decreased expression (100):
GAPDH SCD CELF2 ALDH1A1 MGAT4C DST LDHA NLGN1 TENM3 EGR1 ERBB4 ZSWIM6 SLC38A2 EEF2 LOC112694756 TPI1 POTEF LDHB ZNF804A DTNA BIRC3 YBX1 PCDH7 PGK1 HUWE1
PLK2 ENO1 PDK4 RPL19 DCBLD2 RPS3 RPL37A PKM CCN2 ITGB1 LRRTM4 CNRIP1 PDE4D CUBN RPS12 NEK7 PHLDA1 HLA-A HNRNPH1 CCNL1 ATP5F1B CALM1 S100A11 EEF1G PSMD2
RPL11 EIF4G2 HDAC9 CRISPLD1 FAT1 SLC25A3 NFAT5 ANKS1B CDK6 CPOX TAX1BP1 RPS2 ANXA1 ROBO2 VDAC1 AXIN2 RPS27A RB1CC1 TPR PSME4 CHD1 RPL13A NCKAP1 PTPRZ1 GOLGB1
UHMK1 UBB RPL12 OXR1 AHR GABARAPL1 GJA1 TNPO1 TFG ZBTB20 FN1 CALD1 PCM1 COX4I1 HSP90B1 IGF2 PJA2 ZNF217 UBR4 NRXN3 SLC25A5 FASN B2M GPR15 SEMA3C
